Gene list: BRD-K03829970_-666_HEPG2_6.0_h_10.0_um
Species: Homo sapiens
Database: Harmonizome dataset LINCS L1000 CMAP Signatures of Differentially Expressed Genes for Small Molecules
Set type: small molecule perturbation
Association: gene-small molecule associations by differential expression of gene following small molecule perturbation
Measurement: gene expression by L1000 assay

Increased expression (96):
1060P11.3 ABCC4 AEBP1 AMIGO2 APOBEC3G APPBP2 ARL4C ASPN ATF5 BAG3 BAMBI BCHE C7 CAB39 CADM1 CCR2 CD74 CD9 CD93 CDH11 CEP15 CFH CLEC2B COL11A1 COL1A1
COL3A1 CSNK2A2 DEFB1 DNAJA3 ECM1 EGLN3 FILIP1L FZD6 FZD7 G0S2 GALNT12 GJA1 GMPR GOLM1 H2BC5 H4C8 HECA HERC6 HES1 HLA-DQA1 HLA-DRA HPGD HSD11B1 IFI6 IGF1
IGFBP5 IGSF3 KDM5B KMO LRRC17 MAFB MEF2C MT1E MXI1 NLRP2 NPTX2 NR4A2 NTS PBX1 PDE4A POLG2 QPCT RAI2 RCBTB2 RIMS3 RMND5A RSAD2 S100A7 S100A8 S100A9
SCGB1D2 SCNN1A SCPEP1 SEZ6L2 SH3BGRL SLC30A1 SPINT2 SRD5A1 TCF4 THBD TKTL1 TMSB15A TNFSF10 TOX3 TRIB2 UBL5 WT1 XIST YPEL5 YTHDF1 ZFPM2

Decreased expression (74):
ABCC6, ABL1, AMD1, ARPP19, ASS1, AUTS2, CANT1, CCNA2, CDCA4, CEBPA, CHMP6, CXCL1, CXCL8, CYP1A1, DCK, DDX3Y, DKK1, DLC1, DMD, ECD, EIF1AY, FHL2, FOLR1, GABPB1, GPER1,
HMOX1, HSPA8, ID1, ID3, IER3, JCHAIN, KANK1, KDELR3, KDM5D, KLF6, MALT1, MSL1, MYBPC1, MYC, MYO1E, NBN, ODAM, PACSIN3, PARP2, PLPP3, PMP2, PTP4A1, PTPRZ1, PTX3, QDPR,
S100A6, S100P, SCRG1, SEL1L3, SLC11A2, SMAD1, SORL1, SPTBN1, STAM, STK17B, TAC1, TCERG1, TGFBR2, THBS1, TIMM9, TLR4, TMEM100, TMEM185B, TNFAIP3, TSKU, TXNRD1, USP9Y, WIPF2, XBP1
